Organism: Homo sapiens
Source: Harmonizome dataset Carcinogenome Chemical Perturbation Carcinogenicity Signatures
Set type: small molecule perturbation
Association: gene-small molecule perturbation associations by differential expression of gene following small molecule perturbation
Measurement: gene expression by L1000 assay

Increased expression (25):
- PNKP (polynucleotide kinase 3'-phosphatase)
- ABCC5 (ATP binding cassette subfamily C member 5)
- KCNK1 (potassium two pore domain channel subfamily K member 1)
- MLLT11 (MLLT11 transcription factor 7 cofactor)
- PPARG (peroxisome proliferator activated receptor gamma)
- MAP7 (microtubule associated protein 7)
- UBQLN2 (ubiquilin 2)
- LAGE3 (L antigen family member 3)
- CARMIL1 (capping protein regulator and myosin 1 linker 1)
- VAV3 (vav guanine nucleotide exchange factor 3)
- NUDT9 (nudix hydrolase 9)
- PRKCH (protein kinase C eta)
- SMARCD2 (SWI/SNF related BAF chromatin remodeling complex subunit D2)
- PLXNB2 (plexin B2)
- COL11A1 (collagen type XI alpha 1 chain)
- DIPK1A (divergent protein kinase domain 1A)
- RPS6KA1 (ribosomal protein S6 kinase A1)
- TNIP1 (TNFAIP3 interacting protein 1)
- FASTKD5 (FASTK mitochondrial RNA regulator 5)
- CCNF (cyclin F)
- DCUN1D4 (defective in cullin neddylation 1 domain containing 4)
- DNM1 (dynamin 1)
- ARAP2 (ArfGAP with RhoGAP domain, ankyrin repeat and PH domain 2)
- HDAC2 (histone deacetylase 2)
- CHN1 (chimerin 1)

Decreased expression (29):
VAT1, GNAS, TARBP1, TM9SF3, NT5DC2, CASP7, IARS2, CHMP4B, ST6GALNAC2, OXA1L, EIF5, FGFR4, RAI14, CCNB2, RGS2, YME1L1, AZGP1, CD320, COG7, FAM110B, UBE3C, REEP2, AHCY, CDC42, TPSG1,
TRMT2B, BTBD2, DAD1, COLGALT2

Gene set: CRCGN011_HEPG2_24H:G03
triphenyl phosphate 9.95 um perturbation at 24 h in HEPG2 (Carcinogenome)
